# CPD002 PC3 6H-tiaprofenic acid-10.0

Organism: Homo sapiens
Source: Enrichr library LINCS L1000 Chem Pert
Set type: genes differentially expressed after treatment with a drug or compound
Resource: https://clue.io/

Up-regulated or higher (51):
- ITGA5 (integrin subunit alpha 5)
- KLK8 (kallikrein related peptidase 8)
- P2RY2 (purinergic receptor P2Y2)
- TGFBR2 (transforming growth factor beta receptor 2)
- ZWINT (ZW10 interacting kinetochore protein)
- GINS3 (GINS complex subunit 3)
- NRCAM (neuronal cell adhesion molecule)
- IDH1 (isocitrate dehydrogenase (NADP(+)) 1)
- ADSL (adenylosuccinate lyase)
- MAPK13 (mitogen-activated protein kinase 13)
- IGFBP1 (insulin like growth factor binding protein 1)
- ZSWIM1 (zinc finger SWIM-type containing 1)
- RTN3 (reticulon 3)
- CD24 (CD24 molecule)
- CYP1A2 (cytochrome P450 family 1 subfamily A member 2)
- HLA-DRA (major histocompatibility complex, class II, DR alpha)
- DLEC1 (DLEC1 cilia and flagella associated protein)
- RAP1GAP (RAP1 GTPase activating protein)
- ZWILCH (zwilch kinetochore protein)
- TMEM230 (transmembrane protein 230)
- RBM12B (RNA binding motif protein 12B)
- APMAP (adipocyte plasma membrane associated protein)
- ANKRD2 (ankyrin repeat domain 2)
- TM4SF1 (transmembrane 4 L six family member 1)
- FGF14 (fibroblast growth factor 14)
- COCH (cochlin)
- GPD2 (glycerol-3-phosphate dehydrogenase 2)
- ZSCAN5A (zinc finger and SCAN domain containing 5A)
- TRPM3 (transient receptor potential cation channel subfamily M member 3)
- CALCRL (calcitonin receptor like receptor)
- CDC14B (cell division cycle 14B)
- SYTL2 (synaptotagmin like 2)
- SYNRG (synergin gamma)
- ENPP1 (ectonucleotide pyrophosphatase/phosphodiesterase 1)
- COPS8 (COP9 signalosome subunit 8)
- CXCR5 (C-X-C motif chemokine receptor 5)
- CTRB2 (chymotrypsinogen B2)
- IDH2 (isocitrate dehydrogenase (NADP(+)) 2)
- CAPRIN1 (cell cycle associated protein 1)
- IFT74 (intraflagellar transport 74)
- KDM4A (lysine demethylase 4A)
- TXNRD1 (thioredoxin reductase 1)
- HSPA1L (heat shock protein family A (Hsp70) member 1 like)
- IMPDH1 (inosine monophosphate dehydrogenase 1)
- ITGA6 (integrin subunit alpha 6)
- IKBKB (inhibitor of nuclear factor kappa B kinase subunit beta)
- DNMT1 (DNA methyltransferase 1)
- IKBKE (inhibitor of nuclear factor kappa B kinase subunit epsilon)
- PAK4 (p21 (RAC1) activated kinase 4)
- GRM4 (glutamate metabotropic receptor 4)
- ATF4 (activating transcription factor 4)

Down-regulated or lower (28):
EFCAB11 ZNF91 GYG2 EPAS1 G3BP1 BAHD1 CLDN18 CPNE6 BECN1 H2BC21 ATP6V1C1 ARL4C ALMS1 HAT1 HFE ACYP2 ADGRB1 ACTB PGRMC1 AURKA OSGIN1 CDKN2A LYN C6orf62 HNRNPH2
FOXG1 IL6ST EGF
